BRD-A35912562_-666_A375_6.0_h_10.0_um
Homo sapiens, Harmonizome dataset LINCS L1000 CMAP Signatures of Differentially Expressed Genes for Small Molecules

Set type: small molecule perturbation
Association: gene-small molecule associations by differential expression of gene following small molecule perturbation
Measurement: gene expression by L1000 assay

Increased expression (35):
1060P11.3, AUTS2, BANK1, CCDC86, CITED2, CTBP2, DES, EIF5A, ENC1, FKBP11, GDF15, GREM1, GUCY1A1, HMOX1, HOPX, HSPA1A, IL1R1, IL7R, KLRB1, LAMP3, MAF, NR1D2, NXN, PLPP3, PTER,
RBPMS, RCBTB2, SCG5, SHTN1, SLC38A2, TGIF1, TMPRSS2, TRBC1, TSPAN12, VAMP8

Decreased expression (34):
- ARFIP2 (ARF interacting protein 2)
- ASPH (aspartate beta-hydroxylase)
- ATP1A1 (ATPase Na+/K+ transporting subunit alpha 1)
- C1S (complement C1s)
- CADM1 (cell adhesion molecule 1)
- CAST (calpastatin)
- CD59 (CD59 molecule (CD59 blood group))
- CEACAM1 (CEA cell adhesion molecule 1)
- COL3A1 (collagen type III alpha 1 chain)
- COMP (cartilage oligomeric matrix protein)
- DCN (decorin)
- FABP4 (fatty acid binding protein 4)
- FABP7 (fatty acid binding protein 7)
- G0S2 (G0/G1 switch 2)
- GPM6A (glycoprotein M6A)
- HMGCS1 (3-hydroxy-3-methylglutaryl-CoA synthase 1)
- KCNN4 (potassium calcium-activated channel subfamily N member 4)
- KRT14 (keratin 14)
- LRRC17 (leucine rich repeat containing 17)
- METRN (meteorin, glial cell differentiation regulator)
- MIA (MIA SH3 domain containing)
- MKNK1 (MAPK interacting serine/threonine kinase 1)
- PCDH9 (protocadherin 9)
- PLIN1 (perilipin 1)
- S100A2 (S100 calcium binding protein A2)
- S100A6 (S100 calcium binding protein A6)
- SCD (stearoyl-CoA desaturase)
- SCG2 (secretogranin II)
- SNX7 (sorting nexin 7)
- SPARCL1 (SPARC like 1)
- SRGN (serglycin)
- SRI (sorcin)
- TFRC (transferrin receptor)
- TM4SF1 (transmembrane 4 L six family member 1)
